Organism: Homo sapiens
Source: Harmonizome dataset Tahoe Therapeutics Tahoe 100M Perturbation Atlas
Set type: drug perturbation
Association: gene-drug perturbation associations by differential expression of gene following drug perturbation
Measurement: gene expression by RNA-seq

Increased expression (100):
MYO6, ERRFI1, HSPA5, OGA, FAM3C, LAMC2, FUT8, ARHGAP29, KDM3A, NPM1, CANX, HIF1A, DSCAM, XPO1, NRIP1, BZW1, CLIP4, KDM6A, FNDC3B, GBE1, NAV2, ATP13A3, ITCH, ELL2, NCEH1,
SPAG9, ZFAND3, ECT2, MBOAT2, NPEPPS, HMGB2, ATP1B1, USP9X, UBR5, ARRDC3, RNF149, PHC3, TRPC4AP, SOCS5, SMURF2, SAMD4A, DSPP, CALR, HDLBP, PTPRJ, DDIT4, KRT17, VCL, MYH9, NCOA3,
TM9SF2, TMEM123, ANLN, CDC27, HBP1, EIF4A2, RAD21, SLMAP, HSP90B1, TFG, ELF2, USP3, CTNND1, ELP2, SMAD3, KPNA1, TRPM7, FAM168A, SLC25A36, TNIP1, HNRNPU, MACF1, FAM107B, FAR1, PPP6R3,
JARID2, MINDY2, PUM2, CKAP5, AUH, B4GALT5, BTAF1, UBQLN1, PDIA4, RBM26, CEP95, DNAJC13, UBA6, NIPBL, HUWE1, AFF4, ATP2C1, SERINC1, PJA2, THOC2, COPB1, ATOSA, TNKS2, NUMA1, DENND4C

Decreased expression (100):
GAPDH, RPS6, TMSB10, PABPC1, MUC4, RPL35A, IFI27, MT2A, RPS19, RPLP1, RPL23, KRT19, HMGA1, RPS8, FTL, B2M, ACTG1, LOC102724023, EGR1, HLA-A, HLA-B, POTEF, LY6E, HSP90AA1, C3,
RPS13, RPL28, TPT1, RPL19, EIF1, RPL34, RPS14, RPS3, RPS23, RPLP2, RPS29, ZSWIM6, RPL8, RPL31, IFITM3, RPS15, RPL37A, TAPBP, RACK1, RPL36, PPDPF, RPS21, RPL35, RPL12, IFITM1,
CLDN4, RPS5, MUC16, RPS25, FOSL1, S100A9, RPS27, BRD2, EFNA5, APLP2, CCNL1, RAB7A, G0S2, RPL11, P4HB, MYO1E, RPS17, RPL37, DEK, LAMA4, GPRC5A, IGFBP3, RPL21, LMO7, C6orf132,
FTH1, CASK, LDHA, FN1, LOC112694756, S100A6, RPL32, MX1, RPS16, RPL36A, OSMR, WWC1, RPL10A, ACTN4, RNF213, RAD51B, EEF2, NDRG1, YBX1, EEF1D, RPS10, HSP90AB1, RPLP0, RPL27, ATP5F1B

Gene set: Carbidopa (monohydrate)_Panc 03.27
Carbidopa (monohydrate) perturbation in Panc 03.27 cell line (Tahoe Therapeutics)
